Organism: Homo sapiens
Source: Enrichr library LINCS L1000 Chem Pert
Set type: genes differentially expressed after treatment with a drug or compound
Resource: https://clue.io/

Up-regulated or higher (46):
- ADIRF (adipogenesis regulatory factor)
- AQP3 (aquaporin 3 (Gill blood group))
- AXIN1 (axin 1)
- C4BPA (complement component 4 binding protein alpha)
- CD44 (CD44 molecule (IN blood group))
- CDC50B (cell division cycle 50 P4-ATPase accessory subunit B)
- CERK (ceramide kinase)
- COL21A1 (collagen type XXI alpha 1 chain)
- CYP4B1 (cytochrome P450 family 4 subfamily B member 1)
- DKK1 (dickkopf Wnt signaling pathway inhibitor 1)
- EDNRB (endothelin receptor type B)
- ETV1 (ETS variant transcription factor 1)
- FOLR1 (folate receptor alpha)
- FZD1 (frizzled class receptor 1)
- GPM6B (glycoprotein M6B)
- H2AC25 (H2A clustered histone 25)
- HSPB8 (heat shock protein family B (small) member 8)
- IGFBP2 (insulin like growth factor binding protein 2)
- IGFBP7 (insulin like growth factor binding protein 7)
- KCTD12 (potassium channel tetramerization domain containing 12)
- KRT13 (keratin 13)
- KRT19 (keratin 19)
- LIMCH1 (LIM and calponin homology domains 1)
- LOC100505650
- MEIS1 (Meis homeobox 1)
- MEIS2 (Meis homeobox 2)
- MOXD1 (monooxygenase DBH like 1)
- MSLN (mesothelin)
- NR4A2 (nuclear receptor subfamily 4 group A member 2)
- PBX1 (PBX homeobox 1)
- PLEKHA5 (pleckstrin homology domain containing A5)
- PRDX2 (peroxiredoxin 2)
- PTGDS (prostaglandin D2 synthase)
- RGCC (regulator of cell cycle)
- SCGB1A1 (secretoglobin family 1A member 1)
- SERPINI1 (serpin family I member 1)
- SFTPA2 (surfactant protein A2)
- SFTPB (surfactant protein B)
- SFTPC (surfactant protein C)
- SFTPD (surfactant protein D)
- SPOCK2 (SPARC (osteonectin), cwcv and kazal like domains proteoglycan 2)
- STK10 (serine/threonine kinase 10)
- TACSTD2 (tumor associated calcium signal transducer 2)
- TBX2 (T-box transcription factor 2)
- TMEM47 (transmembrane protein 47)
- TRIB2 (tribbles pseudokinase 2)

Down-regulated or lower (31):
ALDH1A1, CAB39, CCND2, CD163, CILP, CXCR4, DAPK1, DLD, DSG2, GNA15, IFITM1, IGFBP3, IL1R2, KRT17, KRT6B, LMO3, MMP9, NLRP2, PEG3, PI3, PRKAR2B, PROM1, RRAS2, SFRP1, SLC39A14,
SPARC, TF, THBS1, TRIM22, TXNDC9, VCAN

Gene set: LJP006 PC3 24H-saracatinib-0.37
